Gene list: (R)-Verapamil (hydrochloride)_AsPC-1
Species: Homo sapiens
Database: Harmonizome dataset Tahoe Therapeutics Tahoe 100M Perturbation Atlas
Description: (R)-Verapamil (hydrochloride) perturbation in AsPC-1 cell line (Tahoe Therapeutics)
Set type: drug perturbation
Association: gene-drug perturbation associations by differential expression of gene following drug perturbation
Measurement: gene expression by RNA-seq

Increased expression (100):
- MAP4K4 (mitogen-activated protein kinase kinase kinase kinase 4)
- ABTB2 (ankyrin repeat and BTB domain containing 2)
- HIVEP2 (HIVEP zinc finger 2)
- EFNA5 (ephrin A5)
- PLEC (plectin)
- FMNL2 (formin like 2)
- ABTB3 (ankyrin repeat and BTB domain containing 3)
- DOCK5 (dedicator of cytokinesis 5)
- SAMD4A (sterile alpha motif domain containing 4A)
- SMAD3 (SMAD family member 3)
- ASAP1 (ArfGAP with SH3 domain, ankyrin repeat and PH domain 1)
- PDLIM5 (PDZ and LIM domain 5)
- BCL2L1 (BCL2 like 1)
- ASAP2 (ArfGAP with SH3 domain, ankyrin repeat and PH domain 2)
- NRIP1 (nuclear receptor interacting protein 1)
- HSPA8 (heat shock protein family A (Hsp70) member 8)
- THSD4 (thrombospondin type 1 domain containing 4)
- PIP4K2A (phosphatidylinositol-5-phosphate 4-kinase type 2 alpha)
- PMM2 (phosphomannomutase 2)
- BCAR3 (BCAR3 adaptor protein, NSP family member)
- PPARD (peroxisome proliferator activated receptor delta)
- RUNX1 (RUNX family transcription factor 1)
- PTK2 (protein tyrosine kinase 2)
- LARP4B (La ribonucleoprotein 4B)
- ETS1 (ETS proto-oncogene 1, transcription factor)
- AHRR (aryl hydrocarbon receptor repressor)
- OGDH (oxoglutarate dehydrogenase)
- EIF3A (eukaryotic translation initiation factor 3 subunit A)
- MPRIP (myosin phosphatase Rho interacting protein)
- TGM2 (transglutaminase 2)
- HERC4 (HECT and RLD domain containing E3 ubiquitin protein ligase 4)
- FLNA (filamin A)
- EXT1 (exostosin glycosyltransferase 1)
- NABP1 (nucleic acid binding protein 1)
- AGO2 (argonaute RISC catalytic component 2)
- SEPTIN9 (septin 9)
- CTNNB1 (catenin beta 1)
- SIPA1L1 (signal induced proliferation associated 1 like 1)
- INTS6 (integrator complex subunit 6)
- ATP2B1 (ATPase plasma membrane Ca2+ transporting 1)
- HAPSTR1 (HUWE1 associated protein modifying stress responses)
- UBE2E2 (ubiquitin conjugating enzyme E2 E2)
- RFFL (ring finger and FYVE like domain containing E3 ubiquitin protein ligase)
- ATP13A3 (ATPase 13A3)
- SNRK (SNF related kinase)
- CHST11 (carbohydrate sulfotransferase 11)
- FLNB (filamin B)
- MAPK8 (mitogen-activated protein kinase 8)
- GULP1 (GULP PTB domain containing engulfment adaptor 1)
- PPP6R3 (protein phosphatase 6 regulatory subunit 3)
- PUM2 (pumilio RNA binding family member 2)
- YWHAG (tyrosine 3-monooxygenase/tryptophan 5-monooxygenase activation protein gamma)
- CTBP2 (C-terminal binding protein 2)
- AGPAT4 (1-acylglycerol-3-phosphate O-acyltransferase 4)
- DOCK1 (dedicator of cytokinesis 1)
- APP (amyloid beta precursor protein)
- AFDN (afadin, adherens junction formation factor)
- RAB31 (RAB31, member RAS oncogene family)
- QTMAN (queuosine-tRNA mannosyltransferase)
- KLC1 (kinesin light chain 1)
- MBOAT2 (membrane bound glycerophospholipid O-acyltransferase 2)
- ZSWIM6 (zinc finger SWIM-type containing 6)
- TRAF3 (TNF receptor associated factor 3)
- ABL2 (ABL proto-oncogene 2, non-receptor tyrosine kinase)
- TRIO (trio Rho guanine nucleotide exchange factor)
- PALM2AKAP2 (PALM2 and AKAP2 fusion)
- ACSL3 (acyl-CoA synthetase long chain family member 3)
- SRGAP1 (SLIT-ROBO Rho GTPase activating protein 1)
- BMP6 (bone morphogenetic protein 6)
- EFNB2 (ephrin B2)
- TRRAP (transformation/transcription domain associated protein)
- AGFG1 (ArfGAP with FG repeats 1)
- EIF3H (eukaryotic translation initiation factor 3 subunit H)
- NCKAP1 (NCK associated protein 1)
- VAV2 (vav guanine nucleotide exchange factor 2)
- ZMIZ1 (zinc finger MIZ-type containing 1)
- CFLAR (CASP8 and FADD like apoptosis regulator)
- HPCAL1 (hippocalcin like 1)
- SKI (SKI proto-oncogene)
- STRIP2 (striatin interacting protein 2)
- PCSK5 (proprotein convertase subtilisin/kexin type 5)
- FUS (FUS DNA/RNA binding protein)
- BICD1 (BICD cargo adaptor 1)
- SERPINB9 (serpin family B member 9)
- CHD7 (chromodomain helicase DNA binding protein 7)
- EPC2 (enhancer of polycomb 2)
- CHST15 (carbohydrate sulfotransferase 15)
- DIP2C (DIP2 acetate--CoA ligase C (putative))
- CORO1C (coronin 1C)
- OGT (O-linked N-acetylglucosamine (GlcNAc) transferase)
- CFAP161 (cilia and flagella associated protein 161)
- TCF20 (transcription factor 20)
- FER (FER tyrosine kinase)
- HSPH1 (heat shock protein family H (Hsp110) member 1)
- DENND5A (DENN domain containing 5A)
- ARGLU1 (arginine and glutamate rich 1)
- EHMT1 (euchromatic histone lysine methyltransferase 1)
- AKAP13 (A-kinase anchoring protein 13)
- ARID1B (AT-rich interaction domain 1B)
- EPG5 (ectopic P-granules 5 autophagy tethering factor)

Decreased expression (100):
IGFBP3, POTEF, VIM, BAIAP2L1, GAPDH, PABPC1, FTH1, ARPC1B, AKAP12, MUC17, F3, KLK10, SACK1A, TXNRD1, PTMA, LDHA, ITGA2, ARPC1A, LMO7, SMURF1, UBC, S100A10, UBA6, TMSB10, RIOK3,
PGK1, HSP90B1, HMGA1, VCAN, TXNIP, YWHAZ, ERO1A, EGR1, DHRS9, ANXA2, LOC112694756, B2M, PERP, EZR, S100A11, ZFP36L1, ARPC2, DSG2, FAM107B, SKAP2, ITGA6, TPM4, TAX1BP1, ESYT2, LAMA4,
MXD1, TMBIM1, S100A6, LRRFIP1, CD55, APLP2, ACTG1, EIF1, TPM3, KRT19, ERRFI1, RBPJ, EMP1, KTN1, PKM, PHLDA1, CEACAM6, AKAP9, FOSL1, ATP2B4, PTPRR, FERMT1, RNASE1, KCNK1, COL17A1,
RAB1A, P4HA1, ENO1, SLC35F3, SRRM2, ADAM9, ASPH, ARL6IP1, SMC3, ARF4, BNIP3L, SLC38A2, OPTN, LAMB3, RPS6, CALM2, RTN4, EIF2AK2, GOLGA4, CDCP1, NPSR1, RPL12, PPDPF, S100A4, LPGAT1
